# BC-39-JG96_10uM

Organism: Homo sapiens
Source: Harmonizome dataset NIBR DRUG-seq U2OS MoA Box Gene Expression Profiles
Set type: drug perturbation
Association: gene-drug perturbation associations by differential expression of gene following drug perturbation
Measurement: gene expression by RNA-seq

Dose=10uM, Gemfibrozil, PPARalpha Agonists targeting PPARA (Novartis, 3463)

Increased expression (6):
HDAC5, RPS28, RPLP2, RHOC, DUSP4, APOBEC3B

Link: https://pubchem.ncbi.nlm.nih.gov/compound/3463
